Organism: Homo sapiens
Source: Enrichr library LINCS L1000 Chem Pert Consensus Sigs
Set type: genes differentially expressed after treatment with a drug or compound
Resource: https://maayanlab.cloud/sigcom-lincs/#/Download

Up-regulated or higher (246):
ABCC3, ACSL3, ADA2, AKR1B1, AKR1B10, AKR1C1, AKR1C2, ALDH1A1, ALDH1A2, ALDH3A1, ALDH3B2, ALOX5, AMPD2, ANXA1, ANXA10, ANXA3, APOBEC3G, ARG1, ARPC1B, ATG3, AZGP1, BAD, BEX4, BHLHE41, BHMT2,
BLVRB, BPGM, BTN3A1, CASP10, CAV1, CCR2, CD300A, CD48, CD52, CD59, CDC42, CDC42SE1, CDH1, CEACAM1, CEACAM7, CEACAM8, CHFR, CHI3L2, CHMP2A, CHST15, CLGN, COL4A2, COPZ1, COTL1, CP,
CRK, CSRP2, CTNND1, CX3CR1, CXCL13, CXCL8, CYBB, CYP4B1, CYP4F3, CYTIP, CYTL1, DDIT3, DEFB1, DERL2, DHRS2, DHRS3, DLD, DNAJB9, EGFL6, EIF5, EIF5A, EPHA3, ERP29, ETV1, FABP7,
FCGR3B, FCN1, FHOD3, FKBP11, FPR1, FRZB, FSCN1, FTH1, FUS, FXYD5, FYB1, GABRP, GAS2, GCLM, GIMAP4, GIMAP6, GNAI1, GPM6B, GPR65, GPX1, GUCY1A1, HBB, HLA-DQA1, HMOX1, HP,
HSPA8, HTATIP2, ID3, IFI16, IL2RB, INHBB, ISG20, ITGA4, ITGAM, ITM2C, JMJD6, JUP, KCNJ16, KRT13, KRT14, KRT15, KRT19, KRT7, LBH, LCN2, LDLRAD4, LITAF, LPAR6, LTBP3, LTF,
LXN, LYPD1, MAP1B, MAP1LC3B, MARCKS, MDK, ME1, MIA, MLLT11, MLPH, MME, MMP8, MNDA, MSMB, MSN, MTA1, NBEA, NCK1, NDNF, NEFH, NIT2, NMRK1, NNAT, NPIPB3, NQO1,
NRCAM, NSG1, NT5C2, NUDT4, OLFML3, ORM1, PDE4B, PDIA3, PERP, PGF, PI3, PIP, PIR, PLAAT4, PLBD1, PLCB4, PLIN2, PLK2, POLR2J, PPOX, PRKX, PROM1, PRR5, PSCA, PSMA1,
PSMB6, PTEN, PTHLH, PTN, PTP4A3, PTPRN2, PUF60, PXMP2, RARRES1, RARRES2, RCBTB2, RGS10, RNF125, RNF167, RUNX3, S100A12, S100A8, S100A9, S100B, S100P, SCGB2A2, SCUBE2, SDC1, SF1, SH3TC1,
SHC1, SLC2A10, SLC5A6, SLC7A11, SLPI, SRGN, SRSF6, ST6GAL1, STK10, STK32B, STK38, SYNM, TALDO1, TBC1D31, TBL1X, TDO2, TEX10, TF, TFPI, TGFB3, TGM2, TLR1, TRIB2, TRIM16, TRIM29,
TRIP6, TSEN2, TSPAN4, TXNRD1, UCHL1, UPP1, USP6NL, VAMP5, VPS28, VWF, WIPI1, WNT5B, WSB1, YPEL5, ZKSCAN1, ZMYND8, ZNF134, ZNF264, ZNF544, ZNF586, ZNF7

Down-regulated or lower (248):
PEX11A, SPTSSA, KLHL2, NUAK1, LYZ, TMX1, SOX4, SOCS1, EREG, REG1B, NFKBIB, SLC27A2, TPPP3, LGR5, ASPN, TRIM37, TIMM9, MTMR11, S100A10, PLP2, RPS4Y1, LMO3, VIL1, POLR2I, SFTPA2,
IFI27, ATP8B4, TMEM43, ACTG2, SFXN3, MSLN, SFTPB, STAR, SERPINF1, CXCL14, IL6, CCL8, DEK, ANKRD10, SLC1A1, MAP7, NPTN, FILIP1L, DDX21, UBA2, TNS3, EPS8, UBQLN2, FBXO34, PDGFC,
CST3, GRIA2, CCN1, KIF2C, CTSG, TGFBR3, SLC19A2, CORO1B, NRGN, MEIS1, MYBL1, APOD, SERPINI1, APOB, GPNMB, NEK2, APOA1, MID1IP1, VAT1, SLC39A14, REG1A, PLS3, ELANE, HOXC6, DPYSL3,
CD83, MX2, CST4, ERLIN1, VSNL1, ADAMTS1, PDGFRA, DMD, DST, ENAH, HLA-B, MT1G, TPSAB1, INSIG1, SCG2, PPIC, QPCT, PLSCR4, DUOX2, ADAMDEC1, KLF4, GCH1, PLCB1, SMC1A, MT2A,
MFAP5, MT1F, STK26, SPINK4, RAD54L, SLC1A3, RNASE1, PDZRN3, RNASE3, TFF3, CHN2, PTK2, MT1M, CCP110, BIK, COL11A1, LAMP5, SEC23A, CXCL9, GAS1, EFR3A, PMP22, MT1E, TPM2, SFTPC,
PSD3, CNIH1, FGFR3, CXCL10, CFD, CILP, CYP27B1, DEFA5, SELENOP, ATP1A1, KLF11, AHSG, RGS13, IGFBP5, RAP2C, EGR3, CKB, MT1HL1, PLN, EXOSC7, RHOBTB3, LRIG1, ADCY1, TMEM158, RORA,
C3, CANT1, NOTCH2, MYH11, HOXB6, GPC4, ARTN, AGT, MYRF, TCF4, SDC2, CLCA1, IARS2, FABP1, IGSF3, MELK, MAPK6, ARID5B, BID, MT1X, SCML1, AK2, RDH11, LGALS3, NRN1,
C2CD5, ATP6AP2, F3, THBS2, BASP1, AZU1, WEE1, SGK1, PHACTR2, TEX2, TM2D3, TTR, KRAS, EPB41L4B, PLS1, FAH, TGIF1, ENO2, GSN, FRY, TENT5A, CD55, SPINK2, MMP19, VLDLR,
SVIL, PKM, ELP1, BTBD3, AHR, APOA2, PLAU, PDGFRL, TPSB2, EPHB2, MAPKAPK2, DEFA6, MICAL2, MKNK1, MT1H, AFP, COL6A3, ANXA5, REG3A, SPOCK1, CD9, MAP3K5, SAMD4A, LIMA1, SI,
PDGFD, ENC1, SUV39H1, NCAPD2, GMDS, KLF9, CTPS1, DMXL2, SDC4, CD44, RGS5, FAM3C, LMCD1, ITGAV, MAOA, TUBB6, ADCY9, PCSK1, TJP2, MYC, SPON1, TOP2A, TNC

Set: Carnosol
